# BC-01-VL44_10uM

Organism: Homo sapiens
Source: Harmonizome dataset NIBR DRUG-seq U2OS MoA Box Gene Expression Profiles
Set type: drug perturbation
Association: gene-drug perturbation associations by differential expression of gene following drug perturbation
Measurement: gene expression by RNA-seq

Dose=10uM, Lipoic acid, Pyruvate Dehydrogenase Activators targeting DLAT, PDHA1, PDHA2, PDHB (Novartis, 6112)

Increased expression (1):
PPDPF

Link: https://pubchem.ncbi.nlm.nih.gov/compound/6112
